Organism: Homo sapiens
Source: Harmonizome dataset Tahoe Therapeutics Tahoe 100M Perturbation Atlas
Set type: drug perturbation
Association: gene-drug perturbation associations by differential expression of gene following drug perturbation
Measurement: gene expression by RNA-seq

Increased expression (100):
- GAPDH (glyceraldehyde-3-phosphate dehydrogenase)
- NAMPT (nicotinamide phosphoribosyltransferase)
- CXCL8 (C-X-C motif chemokine ligand 8)
- MT2A (metallothionein 2A)
- NPM1 (nucleophosmin 1)
- HSPA5 (heat shock protein family A (Hsp70) member 5)
- PABPC1 (poly(A) binding protein cytoplasmic 1)
- HSP90B1 (heat shock protein 90 beta family member 1)
- HIF1A (hypoxia inducible factor 1 subunit alpha)
- RBPJ (recombination signal binding protein for immunoglobulin kappa J region)
- PLOD2 (procollagen-lysine,2-oxoglutarate 5-dioxygenase 2)
- NAP1L1 (nucleosome assembly protein 1 like 1)
- ZNF292 (zinc finger protein 292)
- RPS12 (ribosomal protein S12)
- RBM39 (RNA binding motif protein 39)
- RNF145 (ring finger protein 145)
- OGA (O-GlcNAcase)
- ERO1A (endoplasmic reticulum oxidoreductase 1 alpha)
- RPL37A (ribosomal protein L37a)
- RPS6 (ribosomal protein S6)
- RICTOR (RPTOR independent companion of MTOR complex 2)
- SUCO (SUN domain containing ossification factor)
- CANX (calnexin)
- HELZ (helicase with zinc finger)
- WAC (WW domain containing adaptor with coiled-coil)
- NEK7 (NIMA related kinase 7)
- COG5 (component of oligomeric golgi complex 5)
- SPTBN1 (spectrin beta, non-erythrocytic 1)
- PTGS2 (prostaglandin-endoperoxide synthase 2)
- GOLGA4 (golgin A4)
- FHIP1A (FHF complex subunit HOOK interacting protein 1A)
- TFG (trafficking from ER to golgi regulator)
- GBE1 (1,4-alpha-glucan branching enzyme 1)
- FAM13A (family with sequence similarity 13 member A)
- RPL9 (ribosomal protein L9)
- HNRNPA2B1 (heterogeneous nuclear ribonucleoprotein A2/B1)
- WDR45B (WD repeat domain 45B)
- RPS2 (ribosomal protein S2)
- RPL26 (ribosomal protein L26)
- PTMA (prothymosin alpha)
- ARID4B (AT-rich interaction domain 4B)
- LCORL (ligand dependent nuclear receptor corepressor like)
- UBA6 (ubiquitin like modifier activating enzyme 6)
- CD109 (CD109 molecule)
- PRRC2C (proline rich coiled-coil 2C)
- ACBD3 (acyl-CoA binding domain containing 3)
- HSP90AB1 (heat shock protein 90 alpha family class B member 1)
- NUP58 (nucleoporin 58)
- RPS8 (ribosomal protein S8)
- SPAG9 (sperm associated antigen 9)
- TENT2 (terminal nucleotidyltransferase 2)
- SEPTIN7 (septin 7)
- MAP4K4 (mitogen-activated protein kinase kinase kinase kinase 4)
- XPO1 (exportin 1)
- EPS8 (EGFR pathway substrate 8, signaling adaptor)
- HNRNPH1 (heterogeneous nuclear ribonucleoprotein H1)
- UBR5 (ubiquitin protein ligase E3 component n-recognin 5)
- GPRC5A (G protein-coupled receptor class C group 5 member A)
- RPS19 (ribosomal protein S19)
- TOP2A (DNA topoisomerase II alpha)
- NIPBL (NIPBL cohesin loading factor)
- RPL35A (ribosomal protein L35a)
- TRA2A (transformer 2 alpha homolog)
- DNAJC3 (DnaJ heat shock protein family (Hsp40) member C3)
- RAB1A (RAB1A, member RAS oncogene family)
- BIRC6 (baculoviral IAP repeat containing 6)
- TAF1D (TATA-box binding protein associated factor, RNA polymerase I subunit D)
- AHR (aryl hydrocarbon receptor)
- WTAP (WT1 associated protein)
- TPR (translocated promoter region, nuclear basket protein)
- KDM3A (lysine demethylase 3A)
- RPS27A (ribosomal protein S27a)
- RLF (RLF zinc finger)
- ELL2 (elongation factor for RNA polymerase II 2)
- PELO (pelota mRNA surveillance and ribosome rescue factor)
- RAD21 (RAD21 cohesin complex component)
- CENPF (centromere protein F)
- CDC73 (cell division cycle 73)
- KTN1 (kinectin 1)
- PNISR (PNN interacting serine and arginine rich protein)
- P4HA1 (prolyl 4-hydroxylase subunit alpha 1)
- RAB8B (RAB8B, member RAS oncogene family)
- MARCHF6 (membrane associated ring-CH-type finger 6)
- NDRG1 (N-myc downstream regulated 1)
- RPL30 (ribosomal protein L30)
- SMOX (spermine oxidase)
- KDM5B (lysine demethylase 5B)
- MAP4K5 (mitogen-activated protein kinase kinase kinase kinase 5)
- RBM25 (RNA binding motif protein 25)
- RPS3 (ribosomal protein S3)
- KMT2E (lysine methyltransferase 2E (inactive))
- YME1L1 (YME1 like 1 ATPase)
- PUM2 (pumilio RNA binding family member 2)
- RIOK3 (RIO kinase 3)
- DHX15 (DEAH-box helicase 15)
- PGK1 (phosphoglycerate kinase 1)
- MAP3K2 (mitogen-activated protein kinase kinase kinase 2)
- BHLHE40 (basic helix-loop-helix family member e40)
- BTAF1 (B-TFIID TATA-box binding protein associated factor 1)
- ACTR3 (actin related protein 3)

Decreased expression (100):
NRG1, FN1, HMGA2, GLIS3, TMEM156, IFI27, ITGA1, STC2, ASPH, SYT1, TMSB10, PHLDA1, CYP1B1, KCNQ5, EFNA5, PLCB1, SOX4, NRP1, RAI14, LOC102724023, LIMCH1, CDH11, HIPK2, NTN4, MRPS6,
DNAH5, ETV1, POTEF, EXT1, PDE4D, GRB10, ENO2, VCL, MAP1B, RNF213, IFI44L, TSHZ2, LOC112694756, MAML2, TENM4, ZBTB20, ZFP36L1, OSMR, KLHL5, ACTG1, LRMDA, SLC35F3, SLC5A3, TSC22D1, FTH1,
MX2, KCNMA1, DCBLD2, HLA-B, RANBP17, RASAL2, TNS3, IFI6, BICD1, SOX5, PITPNC1, EGR1, SEPTIN9, CTSD, IMMP2L, LY6E, ABCC3, MLPH, SCD, IGFBP3, IGFBP5, AEBP2, ABCA1, LTBP1, CAMK1D,
DPYD, CLIP2, FOXP1, TTC28, IFI16, AKAP12, SFRP1, FBN1, ABR, PALLD, ARHGAP35, IFITM1, PRH1, MCL1, FHL2, NBEA, NXN, OXR1, EIF2AK2, CTSB, IL6, PRKCA, NAV1, SVIL, CUX1

Gene list: Nimesulide_SW 900
Nimesulide perturbation in SW 900 cell line (Tahoe Therapeutics)
